Organism: Homo sapiens
Source: Enrichr library Disease Perturbations from GEO
Set type: genes differentially expressed in disease samples or models against controls
Resource: http://www.ncbi.nlm.nih.gov/geo/

Up-regulated or higher (139):
ACTB, ACTG1, ADAM12, ADPRM, ADRA2A, AGO1, AGR2, AKAP8L, ALG6, ALKBH1, ANAPC7, ARL6IP1, ATM, B2M, BAG1, BIN1, BRD3OS, C9orf85, CAPNS2, CCDC106, CCDC85A, CD24P4, CDC50B, CFAP298, CHD3,
CHRAC1, CHUK, CLDN4, CNIH2, COL1A1, CZIB, DDHD2, DNAJB5, DNAJC3, EFCAB10, EMX2OS, ENC1, EPHA7, FAM20A, FCGBP, FKBP9, FLOT1, FNDC3A, FTO, GATD1, GDI1, GGT7, GK-AS1, GRIA1, GTPBP8,
H2AX, HAT1, HRH1, HSD17B6, HSP90B2P, ILK, IP6K2, IQCH-AS1, ITM2C, KRTAP5-8, LEP, LEPR, LIN7C, LUC7L, MAP2K5, MBD6, MGC12916, MINDY2, MRPL54, NAGLU, NCALD, NCOA4, NFYA, NID1, NLK,
NRIP3, NSUN3, NUDT4P2, P2RX5-TAX1BP3, PCGF1, PCSK2, PHLPP2, PLCXD1, PLEKHO2, PLXDC1, PNISR, PPP2R1B, PPRC1, PSD3, PTMA, RABL6, RAMP2, RBM18, ROBO2, RP1L1, RPL22L1, RPL32P3, RTF1, SAR1A, SAT2,
SCGN, SFXN4, SH3BGR, SLC16A4, SLC16A9, SLC30A6, SLC44A2, SLIRP, SMOX, SNRPB2, STAB1, SWAP70, SYK, SYNPO2, SYTL2, TAB2, TAF4, TERF2, THSD4, TLE1, TMEM216, TMEM50A, TMEM71, TNFRSF6B, TNKS2,
TRAF7, TSEN2, TSR1, UBTD1, UQCC3, VHL, VPS33A, YIPF5, ZKSCAN4, ZNF513, ZNF532, ZNF628, ZNF71, ZNRF3

Down-regulated or lower (461):
ABCA13, ABCC10, ABHD4, ACSM2A, ADAM23, ADCY9, ADH1C, AIFM2, AKAP10, AKT3, ALB, ALDH16A1, ALG8, AMOT, ANAPC16, ANKRD1, ANKRD53, ANO4, AP1G2, AP4E1, APRG1, ARC, ARHGAP36, ARHGAP39, ARRDC1,
AXL, B4GALT3, BBIP1, BCL9L, BHLHE41, BHMT2, BIVM, BLOC1S1, BMPR2, BORCS7, BPNT2, BST1, C10orf62, C1orf174, C2CD2, CACHD1, CACNA2D1, CALCOCO1, CALD1, CAPN10-DT, CARNS1, CBLB, CCHCR1, CCL28, CCNF,
CD36, CD4, CDC123, CDC40, CDK9, CDON, CEBPA, CEP57L1, CEP63, CFAP44, CHMP1B, CHST1, CHSY1, CIB1, CIPC, CIRBP, CISH, CITED2, CLIC2, CLMN, CLPTM1, CNOT9, COA5, COX5B, CPLX3,
CPM, CPSF2, CREBZF, CRIM1, CRISPLD2, CRYBG2, CXADR, CYB561D1, CYP2S1, CYP51A1, DCBLD2, DDX11L2, DDX19A, DDX51, DEGS1, DHRS1, DHX57, DISC1, DKFZP564H213, DMXL1, DNAAF10, DNAJC14, DNAJC18, DPP9, DPYSL4,
DSTYK, DUSP9, DVL2, EFCC1, EIF1AD, EIF1B, EIPR1, ENDOD1, ENOPH1, ERCC1, ESRP1, ESRRG, EXOC3, EXPH5, F11R, F2RL2, FAM120AOS, FGB, FGGY, FIGN, FKBP14, FLJ30064, FLJ35700, FNIP1, FOXN3,
FYN, FZD4, GAB2, GABRB3, GANC, GATAD1, GATAD2A, GBF1, GCKR, GEMIN6, GEMIN7, GFOD3P, GHR, GIT2, GLMP, GLOD5, GLUD1, GLYR1, GNL1, GNL3, GNS, GOLGA4, GPR83, GRIA4, GSK3B,
HAMP, HELLS, HMOX1, HNRNPA0, HOGA1, HSD17B7, HSPBP1, HYCC2, IBA57-DT, ID3, IFI35, IGF2BP2, IL10RB-DT, INIP, INTS7, IRAG1-AS1, IRF4, ITGAL, ITGB8, ITIH5, JAGN1, KDM2B, KDSR, KIAA0232, KIF1B,
KIF3A, KLHDC4, KRABD3, L3MBTL2, LBP, LCA5L, LGALS3, LILRB1, LIMS1, LIMS3-LOC440895, LINC00939, LINC01554, LITAF, LIX1L, LOC100131702, LOC100505564, LOC100507501, LOC101929260, LOC102467073, LOC149194, LOC283070, LOC400927, LPIN3, LRP8, LRRC8B,
LSM2, LTB4R2, LTBP2, LUZP1, MALL, MANSC1, MAP2K6, MAP4K1, MAP7D3, MARCKSL1, MASP1, MATCAP1, MCAM, MCRS1, MCUR1, ME2, MECP2, MED10, METTL17, MIMS1, MIR9-1HG, MLF2, MMACHC, MOAP1, MPP7,
MR1, MRO, MRPL46, MRPL55, MRPS12, MSH6, MSMO1, MTHFSD, MTSS1, MUTYH, MYCL, NAE1, NANOS1, NAPA, NDC80, NDRG3, NDUFV1, NELFB, NEURL1, NOL9, NR4A3, NSMCE2, NSUN2, NUDT11, OAS2,
OCLN, ODAPH, OR2W3, OSBP, OSMR, OTUD6B, OXNAD1, P2RY13, PAQR8, PARS2, PATL1, PBX2, PCYOX1, PDE12, PDP2, PECAM1, PEF1, PFKFB1, PFKFB3, PGF, PIGX, PIP4K2A, PITHD1, PKN2, PKP2,
PLA2R1, PLCG2, PLEKHA2, PLEKHH2, PLEKHJ1, PNPO, POGZ, POLA2, POLR2M, POP5, POU2AF3, PPM1K, PPP2R5E, PRKCH, PRND, PRPF19, PRPH, PRRC2A, PSMC6, PSMD12, PTCD3, PTHLH, QPCT, RAB11FIP2, RAB1A,
RAB2B, RAB40AL, RAB40C, RAD17, RAD23A, RAD9B, RALGPS2, RBM33, RBPJ, RBSN, RDH13, RHBDD3, RIN3, RINT1, RNASEH2B, RNF207, RNF43, RPAIN, RPRD2, RYR3, SAV1, SCN7A, SEC22A, SEC22C, SELENON,
SEMA4C, SENP5, SERINC2, SF3B5, SFI1, SFPQ, SFRP4, SGCB, SGPP1, SGSM1, SGSM2, SH3BP5, SIPA1L3, SIVA1, SIX4, SKA2, SKAP2, SKI, SKP2, SLAMF7, SLC13A4, SLC23A2, SLC2A12, SLC2A4, SLC31A1,
SLC35F5, SLC38A7, SLC45A1, SLU7, SMC5, SMCO4, SMIM13, SMIM26, SMYD5, SNAPC2, SNCA, SNHG16, SNORA44, SNX4, SPAG9, SPP2, SPRYD4, SPTSSA, SRD5A3, ST3GAL4, STAG1, STAG3L2, STAT2, STEAP2, STK4,
STRA6, SUN1, TAC3, TAF7, TASOR, TAX1BP3, TBC1D20, TBC1D22A, TBC1D31, TBC1D32, TBC1D7, TBCA, TCEAL3, TCF7, TCFL5, TEAD1, TEDC2, TES, TESK2, TFAP2A, TFRC, TGFBRAP1, THEMIS2, THRIL, TIMM13,
TMC6, TMED8, TMEM107, TMEM168, TMEM209, TMEM232, TMEM54, TMEM68, TMUB1, TOR1B, TPMT, TRAF5, TRAK2, TRIM38, TRIM6-TRIM34, TRMT10B, TRMT9B, TRPM7, TSC22D2, TSHR, TSLIG3A, TSLIG3C, TSPAN31, TSPAN6, TUFT1,
TUSC8, TVP23B, TXN2, TYROBP, UBE2J1, UBE3A, UBN2, UBR3, UTP11, UTS2B, VAT1, VEGFC, WASHC4, WASL, WT1-AS, XIAP, XPO5, YPEL3, ZBTB41, ZCCHC10, ZCCHC4, ZKSCAN1, ZNF160, ZNF204P, ZNF236,
ZNF331, ZNF382, ZNF592, ZNF594, ZNF677, ZNF76, ZNF764, ZNF814, ZNF850, ZNF92, ZSCAN12

Gene set: Crohn's disease DOID-8778 human GSE1710 sample 992
Study: GSE1710
